Organism: Homo sapiens
Source: Enrichr library LINCS L1000 Chem Pert
Set type: genes differentially expressed after treatment with a drug or compound
Resource: https://clue.io/

Up-regulated or higher (68):
- ADGRL2 (adhesion G protein-coupled receptor L2)
- AEBP1 (AE binding protein 1)
- AGR2 (anterior gradient 2, protein disulphide isomerase family member)
- AKR1C1 (aldo-keto reductase family 1 member C1)
- ALDH1A1 (aldehyde dehydrogenase 1 family member A1)
- ANXA4 (annexin A4)
- ATF3 (activating transcription factor 3)
- BEX1 (brain expressed X-linked 1)
- BHLHE40 (basic helix-loop-helix family member e40)
- BHMT2 (betaine--homocysteine S-methyltransferase 2)
- BTG2 (BTG anti-proliferation factor 2)
- CCND2 (cyclin D2)
- CD38 (CD38 molecule)
- CDKN1A (cyclin dependent kinase inhibitor 1A)
- CHN2 (chimerin 2)
- CPA3 (carboxypeptidase A3)
- CXCL3 (C-X-C motif chemokine ligand 3)
- CXCL8 (C-X-C motif chemokine ligand 8)
- CYTL1 (cytokine like 1)
- DNAJA3 (DnaJ heat shock protein family (Hsp40) member A3)
- EGFL6 (EGF like domain multiple 6)
- EREG (epiregulin)
- F13A1 (coagulation factor XIII A chain)
- FKBP14 (FKBP prolyl isomerase 14)
- FOSB (FosB proto-oncogene, AP-1 transcription factor subunit)
- FOSL1 (FOS like 1, AP-1 transcription factor subunit)
- FOSL2 (FOS like 2, AP-1 transcription factor subunit)
- G0S2 (G0/G1 switch 2)
- GDF15 (growth differentiation factor 15)
- GEM (GTP binding protein overexpressed in skeletal muscle)
- GGH (gamma-glutamyl hydrolase)
- GUCY1A1 (guanylate cyclase 1 soluble subunit alpha 1)
- GZMB (granzyme B)
- H1-0 (H1.0 linker histone)
- H1-2 (H1.2 linker histone, cluster member)
- H2BC21 (H2B clustered histone 21)
- HSPB8 (heat shock protein family B (small) member 8)
- IER3 (immediate early response 3)
- KRT19 (keratin 19)
- LAMB2 (laminin subunit beta 2)
- LGR5 (leucine rich repeat containing G protein-coupled receptor 5)
- MAB21L2 (mab-21 like 2)
- MAFF (MAF bZIP transcription factor F)
- MGP (matrix Gla protein)
- MOXD1 (monooxygenase DBH like 1)
- MYLK (myosin light chain kinase)
- NET1 (neuroepithelial cell transforming 1)
- OSBPL10 (oxysterol binding protein like 10)
- PDE4B (phosphodiesterase 4B)
- PLN (phospholamban)
- PLOD2 (procollagen-lysine,2-oxoglutarate 5-dioxygenase 2)
- PRELP (proline and arginine rich end leucine rich repeat protein)
- RGCC (regulator of cell cycle)
- S100A8 (S100 calcium binding protein A8)
- SFN (stratifin)
- SH3BP5 (SH3 domain binding protein 5)
- SOX9 (SRY-box transcription factor 9)
- SPP1 (secreted phosphoprotein 1)
- SYNGR3 (synaptogyrin 3)
- THAP11 (THAP domain containing 11)
- TIPARP (TCDD inducible poly(ADP-ribose) polymerase)
- TSC22D3 (TSC22 domain family member 3)
- TSPAN13 (tetraspanin 13)
- TSPAN8 (tetraspanin 8)
- VAV3 (vav guanine nucleotide exchange factor 3)
- WASF1 (WASP family member 1)
- WIF1 (Wnt inhibitory factor 1)
- ZW10 (zw10 kinetochore protein)

Down-regulated or lower (66):
MARCKS, CYTH1, PLPP3, ALOX5, WNT5A, TBL1XR1, OGA, CLIC3, SRGN, TAGLN, LONP2, SGPL1, OLR1, ZMYM2, HEPH, PAPSS2, TRIM22, AQP3, NRIP1, GRAMD2B, EIF5, IGKV1-5, LIMCH1, ID4, NT5E,
SLPI, COL3A1, RRAS2, IFITM1, RPS6KA2, CEMIP, KPNB1, GMNN, CXCL12, MTSS1, OXTR, CCNE2, RHOV, PODXL, FCGBP, NACC2, GPRC5A, MAT2A, CIRBP, BASP1, FOXJ3, USP22, PLXND1, SERINC5, TBP,
MAP4K4, PSMC2, TXLNA, MPZL2, TFAP2C, GOLGA8H, VAT1, CDC25B, PGRMC2, BLCAP, CAV2, RNMT, CDC42EP3, FZD7, CAMK2N1, KCTD12

Gene list: LJP005 BT20 3H-crizotinib-10
